CPC012 PC3 6H-BRD-K87909389-10.0
Homo sapiens, Enrichr library LINCS L1000 Chem Pert

Set type: genes differentially expressed after treatment with a drug or compound
Resource: https://clue.io/

Up-regulated or higher (90):
NR3C2 NOS2 NR3C1 LILRA6 DCAF11 EID1 PPP1R7 FEN1 TGM3 BCLAF1 DMD ITGB4 KIR2DS3 APOE HSPB6 MSX1 ADCY9 CD40 DOCK6 KLHL27 COX7C PPIA IL17RC ZNF493 PHC1
PRPSAP2 KLK13 NCR3 LMF2 CDKL3 CD47 LIMCH1 ITGA2B DICER1 TGFB2 IGF2R MTMR7 MRPL24 NOP14-AS1 RADX ANGPT2 CLCNKB GLO1 IGFALS APOA1 PTPRC ATXN2L DTX2 PLA2G2E IDH3G
MAPRE3 CCND2 IFNW1 LHCGR RETSAT SHTN1 TOX4 CUL5 WSB1 ATOSB CDK10 CASQ2 ZKSCAN4 EPS8L2 LRRC41 MEIS3P1 CBLB CPA2 NBR1 AGER IPPK MAP2K2 CAMK2B HLA-G INPP5B
OLFM1 ZNF512B IFI44L WWC2 NOTCH2 KCND3 TGM2 NPY6RP NOX4 MT1G ITGA2 CHML TG CYP2E1 XK

Down-regulated or lower (182):
ABCD2, ABCF1, ACAA1, ACTN2, ADAM10, ADAM22, ADAM23, ADCY10, AKT3, ALX3, AMACR, AMDHD2, ANGPTL2, ANXA5, APOM, AQP1, AQP4, ARHGAP25, ARHGAP44, ARHGEF40, ARID3B, ARID4B, ARID5B, ARIH2, ARPC2,
ARSD, ASB1, ASIC2, ASMT, ATG9A, ATPAF2, ATXN7L1, AUH, AURKA, BATF, BBIP1, BCAN, BCR, BHLHE40, BMS1, BNIP3L, BSPRY, BTG1, C3, CA4, CAB39, CACNB1, CALCA, CALM1, CARMIL1,
CASP3, CCDC40, CCHCR1, CCL5, CCN2, CCND3, CCR9, CCT6A, CCT8, CD6, CD63, CD84, CGGBP1, CHI3L1, CHIC2, CLDN7, CLDN9, COL10A1, COMT, COQ4, CREB3L1, CRISP1, CRYGC, CSH1, CTF1,
CTRL, CYLD, CYP27B1, DAXX, DDX39A, DEGS1, DEPDC5, DHRS2, DHX34, DMAC2L, DNAL4, DOC2B, DOK5, DPYSL3, DSG2, DSN1, DYRK1B, EDA, EDNRB, EED, EGFL6, EGFR, EHMT1, EIF4E2, ELAC1,
ELF5, FAM149A, FAM149B1, FANCC, FBXL6, FERMT2, FGFR2, FLOT1, FTCD, FUCA1, GAL, GFER, GGA2, GJB1, GNA12, GNPDA1, GRIN2C, GSTA1, GTPBP4, GUCA1A, GYS1, HAMP, HAS1, HCG4B, HCN2,
HDAC6, HDGFL3, HEMK1, HR, HROB, HSPH1, ICAM1, IQGAP1, JMJD6, JPT2, KAT6A, KHDC4, KIF5C, KLF9, KLHL21, LHX1, LSM14A, LYRM1, MELK, METRN, MTERF3, MYO10, NNT, NPRL2, NREP,
OXA1L, PAXBP1, PCM1, PHGDH, PPIL2, PPP1R16B, PPP1R17, PSMD2, PSME2, PSPN, RFC2, RHOV, RPN1, RXYLT1, S100A13, SESN1, SGCB, SH3BP5, SKIC2, SLC19A4P, SLC25A14, SMIM2, SMNDC1, SOX11, SQOR,
STAT3, STAT5B, TFDP1, TIMP2, TMCO1, TSR3, YJU2
